Rnaseq Protected Bap1 Mesc GSE120413 4
Mus musculus, Enrichr library RNAseq Automatic GEO Signatures Mouse

Study: GSE120413
Set type: genes differentially expressed between conditions of a GEO RNA-seq study

Up-regulated or higher (250):
Abcg1, AC149090.1, Acacb, Adam23, Adamtsl4, Adarb2, Adgrb1, Agtrap, Ahnak2, Akap12, Ankrd35, Ano3, Ano9, Apobec3, Aqp3, Atg9b, B3gnt7, B4galnt4, Bcas3, Bckdha, Bdh1, Birc5, Btbd19, Calcoco1, Calcoco2,
Capn11, Capn5, Cd59b, Cdc42bpg, Cds2, Celsr3, Chd2, Chd5, Chga, Chtf18, Cisd3, Cmklr1, Cobl, Col18a1, Col9a2, Cpt1a, Cpt1c, Creld1, Crtac1, Ctsf, Cyth1, Dalrd3, Dennd2c, Derl3, Dhx16,
Dkc1, Dlgap3, Dmrt1, Dmtn, Dner, Dock6, Dpp7, E2f1, Eddm13, Egln3, Elovl2, Enah, Epha2, Ephx1, Epop, Erdr1x, Esrrb, Fam222a, Fat2, Fbrsl1, Fgf1, Fgf17, Flg, Fkbp6, Foxd3,
Foxj1, Foxo3, Foxp1, Frs3, Galnt6, Gdf3, Gfpt2, Gjb1, Gli1, Gli2, Gpa33, Gpat2, Gpt2, Grcc10, Grk6, H1f0, H2-M5, Hck, Hormad1, Hsd17b14, Hsf2bp, Hspb8, Htatip2, Ide, Idh2,
Igf2bp2, Igfbp2, Impa2, Ina, Inhbb, Ism2, Jam2, Kank2, Kank3, Kat6b, Kcnk5, Kdm5b, Kirrel2, Klf2, Klf3, Klf4, Kmt2c, Krt17, Krt42, Lef1, Lefty2, Lima1, Lpin1, Sap25, Lrrc2,
Lrrc34, Mcts2, Megf11, Metrn, Midn, Mllt10, Mok, Mov10, Mras, Mreg, Msln, Mycn, Myo1f, Nanog, Ncam1, Nfic, Nhsl3, Nid1, Nmral1, Nnat, Nopchap1, Npr1, Nr0b1, Nr1h2, Nr5a2,
Ntn1, Nxn, Nynrin, Ooep, Pcyt1b, Pdgfc, Peak1, Pgs1, Phf21a, Pitpnc1, Polr3gl, Porcn, Prdm14, Prpf40b, Ptch1, Ptch2, Rab3il1, Raet1e, Rara, Rbm44, Rinl, Rps6ka2, Rptor, Sall1, Schip1,
Tdh, Sec14l1, Sema3e, Senp3, Septin1, Sfi1, Sfrp1, Sgk1, Spp1, Skic2, Slc36a1, Slc6a6, Smc1b, Socs3, Sod2, Sox15, Spaar, Spc24, Stag3, Stoml1, Sult4a1, Syngr2, Synj2, Sytl1, Tanc1,
Tbc1d13, Tbcel, Tcea3, Tcl1, Tcp11, Tex13b, Tex14, Tgfbi, Tgm2, Tiam1, Tk1, Tmc6, Tmc8, Tmem39a, Tmem40, Tnfsf12, Tnfsfm13, Tnip1, Tnrc6c, Tob1, Trak1, Trap1a, Trim11, Trim2, Tro,
Trp53i11, Tuba3a, Tubb2a, Tubb2b, Tyk2, Uchl1, Ucp2, Ulk1, Usp48, Vcan, Vmac, Wdr35, Wdr81, Wiz, Xbp1, Zbtb44, Zbtb7a, Zfhx2, Zfp229, Zfp365, Zfp750, Zfyve28, Zic3, Zmym3, Zswim8

Down-regulated or lower (248):
2310022B05Rik, 2610528J11Rik, Acap1, Ackr4, Acsl5, Actg1, Adgra2, Afap1, Agpat3, Ak4, Alyref, Amfr, Amot, Ank, Anxa1, Anxa2, Anxa3, Apela, App, Arhgap10, Arhgdia, Arrb1, Arrdc3, Ash2l, Atp6v1b2,
Atxn10, B4galt1, Baz1a, Bend4, Bgn, Bspry, Ca4, CAAA01147332.1, Cacnb3, Calm1, Carm1, Cavin1, Cbx2, Ccn1, Ccn2, Cd276, Cd63, Cdc16, Cdc42ep1, Cdcp1, Cdh1, Cldn6, Clic4, Clu, Cmtm4,
Col4a1, Col4a2, Cpe, Crabp2, Crmp1, Csnk2a2, Cstb, Ctsc, Cubn, Cyb5b, Dab2, Ddah1, Ddx39a, Des, Dnm2, Dnmt3a, Dnmt3b, Dnmt3l, Dsg2, Dusp4, Dusp9, Dut, Dynll2, Dynlt1b, Dysf,
Eif4a3, Endov, Engase, Esrp1, F2r, F2rl1, Fabp3, Farp1, Fasn, Fkbp9, Flnc, Fnta, Foxh1, Fth1, Gab1, Gadd45g, Gldc, Glud1, Gm12669, Gm13237, Gm14494, Gm3173, Gnai2, Got2, Gpd2,
Gprc5a, Gprc5c, Gps1, Gpx2, Greb1l, Gsn, Gstm2, H13, Hand1, Hip1, Hmga2, Hmgb2, Htra1, Id1, Igf2, Igfbp3, Ilf3, Itga3, Itgb1, Itm2c, Kars1, Klhl13, Krt18, Krt19, Krt7,
Krt8, Lama1, Lamb1, Laptm4b, Lgals1, Lin28a, Lmna, Lpgat1, Lpp, Lsm6, Magea9, Mapkapk2, Mef2d, Mme, Mmp2, Mrpl12, Msn, Mt1, Mt2, Mthfd1, Myo1b, Myof, Naprt, Nav1, Nek6,
Nes, Nlrp4f, Nploc4, Nrk, Nt5e, Nxf7, Odc1, Olig1, Id3, Osbpl3, Oxct1, P4hb, Palld, Pcdh1, Pea15a, Peg10, Phlda2, Phldb2, Plac9, Plcg2, Plekha2, Plet1, Plin2, Plvap, Podxl,
Ppp1cc, Ppp1ccb, Pramel13, Prdx6, Prom1, Prps2, Prtg, Psd4, Pth1r, Ptk2b, Pxdn, Qtrt1, Rab11fip1, Rab15, Rbbp7, Rhou, Rhox5, Rhox6, Rhox9, Rin3, Rlim, Rnf213, Rpl36a-ps1, S100a6, Sdc4,
Sema4c, Septin8, Serpinb6a, Serpine1, Serpinh1, Setd7, Sfmbt2, Sipa1l2, Slc20a1, Slc25a30, Slc25a4, Slc25a5, Slc38a10, Slc38a4, Slc44a2, Slc7a5, Slc7a6, Slco2a1, Smarca4, Sms, Sms-ps, Sparc, Specc1, Spint1, Srgn,
Syde2, Tbc1d9, Tes, Tfpi, Thy1, Timm29, Timp2, Tinagl1, Tmcc3, Tmed1, Tmem254, Tnnt1, Tns4, Tpm1, Tpm4, Trim63, Unc5b, Utp4, Vdac3, Wdfy1, Wfdc2, Ywhaq, Zkscan17
